Organism: Homo sapiens
Source: Enrichr library LINCS L1000 Chem Pert
Set type: genes differentially expressed after treatment with a drug or compound
Resource: https://clue.io/

Up-regulated or higher (31):
- CRABP2 (cellular retinoic acid binding protein 2)
- SPINK1 (serine peptidase inhibitor Kazal type 1)
- KRT19 (keratin 19)
- COL4A5 (collagen type IV alpha 5 chain)
- PTGS1 (prostaglandin-endoperoxide synthase 1)
- PRKACB (protein kinase cAMP-activated catalytic subunit beta)
- GATA3 (GATA binding protein 3)
- CD9 (CD9 molecule)
- IGFBP6 (insulin like growth factor binding protein 6)
- OSR2 (odd-skipped related transciption factor 2)
- CD52 (CD52 molecule)
- ASS1 (argininosuccinate synthase 1)
- EEF1A2 (eukaryotic translation elongation factor 1 alpha 2)
- RARRES1 (retinoic acid receptor responder 1)
- PLA2G2A (phospholipase A2 group IIA)
- TACC2 (transforming acidic coiled-coil containing protein 2)
- CLU (clusterin)
- SNAP25 (synaptosome associated protein 25)
- PHLDA2 (pleckstrin homology like domain family A member 2)
- DIPK1A (divergent protein kinase domain 1A)
- XIST (X inactive specific transcript)
- MDK (midkine)
- CDKN1A (cyclin dependent kinase inhibitor 1A)
- PPIC (peptidylprolyl isomerase C)
- ATF3 (activating transcription factor 3)
- SFN (stratifin)
- CHGB (chromogranin B)
- CXCL8 (C-X-C motif chemokine ligand 8)
- ADIRF (adipogenesis regulatory factor)
- CCNA1 (cyclin A1)
- RGS2 (regulator of G protein signaling 2)

Down-regulated or lower (51):
CLC, TMEM123, TM4SF1, PPL, SORD, MTCL1, CALML3, KLK7, CD93, EIF1AY, SPOCK2, KANK1, DDX3Y, MS4A3, SOX9, COL11A1, RPS4Y1, NMU, PSPH, TRIB2, IRS2, KRT6B, XYLT1, LIG1, S100A8,
PLAC8, USP7, SERPINB4, S100A12, CPA3, TCFL5, MNDA, HSD17B11, SERPINA1, LPAR6, LAP3, TGFBI, FSTL1, S100A9, FABP7, ANOS1, MAP4K4, DCT, LEF1, SELL, EXPH5, SLC16A3, GNA11, S100A7, CCL8,
PRKCH

Gene list: LJP008 A375 24H-decitabine-0.37
